# Rnaseq Primary Pituitary Cells GSE87183 1

Organism: Mus musculus
Source: Enrichr library RNAseq Automatic GEO Signatures Mouse
Set type: genes differentially expressed between conditions of a GEO RNA-seq study

Up-regulated or higher (250):
Abcc8, Abr, Acacb, Adarb1, Adcy2, Adgrl2, Adprhl1, Agtr1a, Ahnak, Ahr, Aldh1a2, Alpk1, Alpk2, Ano3, Anxa5, Ap2a2, Arhgap10, Arhgap36, Arhgef38, Armcx6, Asb4, Atp1a2, Atp2a1, Atxn1, Avpr1b,
B4galt1, Blcap, C1ql3, Cadm2, Calca, Calcrl, Camk1g, Camk2d, Camk2g, Cbln1, Ccdc171, Cdh12, Cdh7, Cdh8, Cdkn1a, Ceacam1, Cebpd, Cenpe, Cep152, Cep85l, Cfi, Cga, Chd9, Chka, Chrm2,
Cldn9, Clmp, Cntn1, Cntnap5a, Cntnap5b, Col24a1, Cplx3, Cpne4, Cracd, Crhr1, Dapp1, Dbp, Dcx, Deup1, Dgkk, Dlk1, Doc2b, Dock1, Dsc2, Dsp, Dynlt1a, Dynlt1f, Ecel1, Efemp1, Egfr,
Elapor2, Elmo1, Eml1, Enah, Epha3, Epha4, Epha5, Epx, Ets1, Eya1, Fam110b, Fam124a, Fam13a, Fam171b, Fam174b, Fam89a, Fetub, Ffar4, Filip1, Fkbp5, Frmpd1, Fshb, Fstl5, Gal3st2, Gal3st2c,
Galnt9, Ggt5, Gnrhr, Gpc5, Gpc6, Gpr68, Haus8, Hepacam2, Homer2, Hrk, Ints6l, Irs4, Isg20, Islr2, Itga2, Itpr1, Kansl1l, Kcna4, Kcnc4, Kcng3, Kcnj11, Kcnj2, Kcnk2, Kcnmb2, Khdrbs2,
Klf9, Lhb, Lmo7, Lrp4, Lrrc10b, Lyst, Mb21d2, Mbnl3, Mcoln3, Hgf, Metrnl, Mgat3, Mindy4b-ps, Mnx1, Morc4, Msrb3, Myb, Myo1c, Nectin3, Neurod1, Nhsl1, Niban1, Nipsnap2, Nmb, Nnat,
Nr3c1, Nr5a1, Nrg1, Osbpl10, Osbpl6, Ostf1, Pappa2, Paqr8, Paqr9, Pcsk6, Per3, Pid1, Pik3r1, Pla2g7, Plce1, Plekhg1, Plekhh1, Plod2, Pon3, Ppp1r3a, Prl, Prmt2ip, Prr15l, Prrg3, Prrt3,
Psd3, Pter, Ptprz1, Pwwp3b, Tns1, Rab26, Rasd1, Raver2, Rbm24, Rcn1, Ret, Rhpn2, Rnf207, Robo2, Rprm, Rprml, Rspo3, Sack1f, Saxo6, Scd1, Scube2, Sema4g, Sgk3, Sh3kbp1, Slc17a6,
Slc24a2, Slc25a42, Slc32a1, Slc37a2, Slc43a2, Slc5a3, Slc66a2, Smad6, Sorcs1, Sorl1, Spata13, Spidr, Sstr5, St8sia2, Stk32c, Sv2c, Svil, Syngr1, Syt17, Syt6, Tacc2, Tacstd2, Tbc1d8, Tekt1, Tex16,
Tgif1, Tmem229b, Tnr, Tor3a, Tpm2, Trim16, Trp53inp1, Trpc5, Trps1, Tshb, Tspan2, Tub, Twist2, Ugp2, Unc5d, Usp2, Usp6nl, Vat1l, Vegfd, Vkorc1l1, Wnt10a, Wnt9a, Wscd2, Zbtb16, Zim1

Down-regulated or lower (250):
Gpr135, Cysltr1, Kif21b, Rspo4, Sema3e, Scube1, Sphkap, Gad2, Camk2a, Ildr2, Adgrb1, Thsd7b, Arpp21, Slit3, Fndc3c1, Crtac1, Tmem163, Gli3, Nkx2-4, Chga, Syndig1l, Map3k5, Vwa5b2, Pcdh17, Pak6,
Cdh22, Prrx1, Shank2, Fgf10, Rph3a, Ccdc141, Igfbp4, Anks6, Vav3, Btbd17, Asphd2, Lrrn3, Frem3, Kit, Rcn2, Col19a1, Gfra1, Vwa5b1, Kcnmb4, Alcam, Arhgap29, Fbln2, Klk1, Stk26, Gpr165,
Glp1r, Chst8, Hal, Samd5, Fgfr2, Cmbl, Mfge8, Sytl1, BC034090, Gfra4, Bcan, Col17a1, Maml3, Syt7, Cables1, Clu, Tmem179, Mbp, Calb1, Fxyd6, Timp2, Gnai1, Wdr49, Mamdc2, Cdc25b,
Amph, Chn2, Slc6a15, Itm2c, Spon1, Tle3, Lrp2, Rgs7bp, Slc1a3, Macc1, Sidt1, Hs6st3, Nell1, Kazn, Abca8a, Col23a1, Cd24a, Dll3, Ptn, Heg1, Olfm3, Dnah1, Ascl1, Ociad2, Cpa4,
Ndst3, Abca4, Enc1, Odc1, Drd2, Ptprr, Kif18a, Tgfbi, S100a16, Hspb8, Cacna2d2, Vax1, Gem, Tbc1d16, Ism2, Egr4, Six3, Lin7a, Scn2a, Npepl1, Efs, Grik3, Trpm3, Oacyl, Gulo,
Tenm4, AI593442, Selenon, Mc3r, Shtn1, Slitrk5, Slc7a1, Cpne7, Lrrtm3, Gabra2, Krt18, Pde9a, Lgals1, Lin28b, Fam135b, Sox11, Cfap43, Pax7, Esm1, Limch1, Pde1c, Sema3a, Hs6st2, Fbxl21, Tmem200a,
Bhlha15, Slit1, Grik1, Etv1, Speg, Bdnf, Ablim1, Fam43a, Tbx3, Ccdc162, Sult4a1, Gldc, Sntg2, Laptm4b, Pcdh15, GM42416, Ano1, Sik1, Itgb8, Scara3, Col13a1, Rbfox3, Sema6a, Adrb2, Mpp3,
Rgmb, Grm8, Kifc3, Arhgap24, Megf11, Atcay, Rasgrp1, Mest, Gpr6, Gabrg1, Crispld1, Coro2b, Cdh13, Wdr72, Kcnh1, Hspa12a, Gsto1, Mme, Dcc, Dmrt2, Cdk6, Ptprk, Asic4, Pirt, Scn7a,
Krt7, Scel, Sh2d5, Grin3a, Pcdh18, Plekha2, Amigo2, Mycl, Sncaip, Cryba2, Ldb3, Pak3, Btg3, Scrn1, Mrc2, Sstr1, Galnt12, Slc9a9, Dennd2a, Cd276, Cyria, Gnal, Adgrb2, Col25a1, Ppp1r17,
Cped1, Rasd2, Cdc42ep5, Sema4c, Cacna1a, Eps8l2, Gaa, Ca14, Gpc3, Chrd, Glra2, Gpsm2, Jam2, Fam149a, Plxnc1, Man1c1, Krt8, Abca9, Trbc2, Lox, H2-Eb2, Matn2, Rax, Lbh, Pcsk2

Study: GSE87183
